18β-Glycyrrhetinic acid_LoVo
Homo sapiens, Harmonizome dataset Tahoe Therapeutics Tahoe 100M Perturbation Atlas

18β-Glycyrrhetinic acid perturbation in LoVo cell line (Tahoe Therapeutics)

Set type: drug perturbation
Association: gene-drug perturbation associations by differential expression of gene following drug perturbation
Measurement: gene expression by RNA-seq

Increased expression (100):
HSP90AA1, RPS12, LDHA, RPL23, CD55, RACK1, RPS3, RPS17, RPL12, GAPDH, RPL37A, NPM1, HNRNPH1, ENO1, HSP90AB1, RPS19, RPL26, TPT1, RPL9, HSPD1, PGK1, ITPRID2, INTS6, RPL18, EZR,
NAP1L1, ZSWIM6, ASPH, S100P, FAT1, RPL37, EIF1, RPL11, MT2A, RPLP0, POTEF, RPL30, CALM1, RPL36, LOC102724023, HLA-A, RPL4, TPI1, KLF5, MUC13, RPS14, ERO1A, LOC112694756, ATP2B1, RPL31,
DNAJA1, EEF2, HSPA8, RPL7, KRT18, RPS4X, EPCAM, PLK2, TUBB4B, DDX5, LRRC23, EFNB2, DSPP, FTL, IFITM3, KLF6, EEF1G, NACA, APLP2, PIK3R3, PRDX1, ARL15, NFKBIZ, RPL17-C18orf32, SERINC5,
TES, SERBP1, PTGES3, NR4A3, TC2N, RPS5, TAF7, SKP1, SERPINE2, PDZD8, OSBPL8, POMP, EIF4G2, PLOD2, LAMB3, CXCL8, HOMER1, SERINC1, SRSF5, BZW1, AHNAK2, S100A11, NDRG1, ARIH1, GLS2

Decreased expression (100):
EPS8 GPRC5A THSD4 PABPC1 RIGI MSI2 PDE4D MDM2 ACTN4 PTMA MX1 UBE2H PTPRR PLAC8 PRSS3 GMDS FOXO1 LRRFIP1 DDX60L IMMP2L RNF213 CUX1 RBM25 ITGA6 RHPN2
LGR5 ANXA11 SLC7A11 SETD5 TCF12 WARS1 C6orf132 PATJ FGD4 IL1RAPL1 STAT1 RAP1B JMJD1C BACE2 RPS6KA5 IARS1 IGF2BP2 NF1 VCL FLNB MX2 AKAP13 ANKRD17 PARP14 PDIA3
PTPRG EPSTI1 PLSCR1 RPL34 WWC1 RAD51B TBC1D8 MON2 CDK13 TRIM2 ZC3HAV1 COG5 TBL1XR1 DSG3 RPS21 AOPEP F3 NT5C2 LAMA4 FRMD5 MTHFD1L P3H2 MCU TNRC18 CALU
UBE2D2 ETV6 ANKRD11 HERC6 SMCHD1 RPS13 MAP4 RPL36A TMCC1 ZCCHC7 ZFAND3 PPP2R2A PDE8A SCAF11 PTPN12 HSPA9 ESYT2 AGAP1 RSAD2 BAIAP2L1 SRPK2 OASL MPRIP TAS2R14 SLCO1B3
